Organism: Homo sapiens
Source: Enrichr library RNAseq Automatic GEO Signatures Human
Set type: genes differentially expressed between conditions of a GEO RNA-seq study

Up-regulated or higher (250):
A2M, ACSL1, ADAP2, ADCY7, ADGRE2, ADORA3, AHNAK, AIF1, ALCAM, ALOX5, ANKH, ANXA1, ARHGAP18, ARHGAP31, ARRB2, ATP6V0A1, B3GNT5, BIN2, BMF, BMP2K, BTG2, C1QA, C1QB, C1QC, C3,
C3AR1, C5AR1, CCR1, CD14, CD163, CD163L1, CD300A, CD300E, CD68, CD84, CD86, CH25H, CLEC5A, CLEC7A, COLEC12, COTL1, CREG1, CSF1R, CTSB, CTSD, CTSS, CTSZ, CX3CR1, CXCL16, CXCL8,
CYBB, CYTH4, CYTIP, DAB2, DOCK4, DOCK8, DSE, DUSP6, EMP1, ENG, EPAS1, EPS8, F13A1, FCGR1A, FCGR1BP, FCGR1CP, FCGR2A, FCGRT, FGD4, FMNL1, FMNL3, FN1, FOLR2, FOS, FTH1,
FURIN, FYB1, GAL3ST4, GASK1B, GIMAP4, GIMAP6, GIMAP8, GLIPR1, GPR65, GPR84, GPX1, GRN, GSN, HAVCR2, HCK, HIVEP3, HLA-DMA, HLA-DMB, HLA-DRB1, HMOX1, HNMT, HPSE, ID1, ID2, IER3,
IER5L, IFI30, IFIT2, IFNGR2, IGFBP4, IGSF6, IL10RA, IL13RA1, IL17RA, IL1R2, IRF2BPL, IRF8, ITGAM, ITGB2, ITM2B, JUNB, KCTD12, KDM7A, LGMN, LHFPL2, LILRB2, LILRB5, LIPA, LRAT, LRP1,
LYN, LYVE1, LYZ, MAF, MAFB, MAML2, MARCO, MERTK, MGAT4A, MITF, MMP14, MPEG1, MRC1, MRC2, MS4A14, MS4A6A, MS4A7, MSR1, MTRNR2L11, MXD1, MYO1F, NABP1, NCF1, NCF1C, NCF2,
NFKBIZ, NLRP1, NLRP12, NLRP3, NPL, NPM1P40, NRP1, OLFML2B, OLFML3, OLR1, OTULINL, PCDH12, PECAM1, PELI1, PGBD5, PICALM, PIK3R5, PLCB2, PLEC, PLEKHO2, PLXDC2, PNRC1, PPARD, PPBP, PREX1,
PRKCB, PSAP, PSG2, PTAFR, PTGS1, PTPRC, PTPRJ, PTPRO, RAB31, RAB7B, RAPH1, RASSF4, RBM47, RGS18, RIN2, RNASE1, RNASE6, RNF166, RYR1, S100A11, S100A9, SAMHD1, SAT1, SDC2, SDC3,
SDCBP, SELENOP, SELPLG, SERPINA1, SH3TC1, SIGLEC1, SINHCAFP3, SIRPA, SKI, SLA, SLAMF8, SLC16A3, SLC37A2, SLC40A1, SLC43A2, SLC7A8, SLCO2B1, SMAD6, SPI1, SPP1, SRA1, SRGN, ST3GAL1, STAB1, TAGAP,
TGFB1, THEMIS2, TIMP1, TLE3, TLR1, TLR4, TLR7, TMEM106A, TMEM37, TMEM51, TNFRSF1B, TPCN1, TREM2, TRIB1, TRPS1, TXNIP, TYROBP, VASH1, VSIG4, VSIR, ZFHX3, ZFP36, ZFP36L2, ZPR1, ZYX

Down-regulated or lower (250):
AFF2, AKAP12, AMOT, ANKRD36, ANKS1B, ANLN, ANP32E, APBA1, ARHGAP11A, ARL4C, ARPP21, ASPM, ATAD2, ATP5ME, ATP5MK, ATP5PF, BARD1, BCAT1, BCL11A, BCL2, BEX3, BMI1, BUB1, BUB1B, BUB3,
C12orf57, CALD1, CCNA2, CCNB1, CCND3, CD24, CD38, CD79A, CDC45, CDCA2, CDCA7, CDK1, CDKN3, CENPE, CENPF, CHAF1A, CHEK1, CIT, CKAP2L, CKS2, CLSPN, COCH, COMMD3-BMI1, CYFIP2, DBN1,
DCHS2, DDX1, DHFR, DLGAP5, DNTT, DTL, DUT, E2F2, EBF1, EDEM1, ELOVL6, ENDOD1, EPB41L2, EPHA3, ERAP2, ERG, EXO1, EZH2, FAM111B, FAM3C, FAM3C2P, FANCA, FANCI, FAT1, FBXO5,
FEN1, FGF9, FKBP3, GCSH, GGH, GJA1, GMNN, GNL3, H1-3, H1-5, H2AC12, H2AC16, H2AC8, H2AZ1, H2BC10, H2BC11, H2BC12L, H2BC13, H2BC14, H2BC21, H2BC3, H2BC5, H2BC6, H2BC7, H2BC8,
H2BC9, H3C11, H3C2, H3C3, H4C11, H4C13, H4C8, HDAC9, HELLS, HLTF, HMGB1, HMGB1P5, HMGB2, HMGB3, HMGN2, HMGN3, HNRNPA3, HNRNPH3, HNRNPM, HPS4, HSPD1, HSPE1, IGHM, IGHV1-3, IGHV2-70,
IGLL1, IL7R, INCENP, IRAG2, IRF4, ITGA4, KIF11, KIF15, KIF20A, KIF20B, KIF2C, KNL1, KNTC1, KPNA2, LDHB, LEF1, LMNB1, MAP1A, MAP1B, MCM10, MCM2, MCM3, MCM4, MCM6, MCM7,
MCM8, MCMDC2, MDK, MKI67, MRPL39, MSI2, MTCL1, MYB, MYBL2, MYH10, MYO1B, NAE1, NASP, NCAPG, NCAPH, NDC80, NID2, NREP, NSD2, NUP210, NUSAP1, OXCT1, PAICS, PAX5, PBX1,
PCNA, PDLIM1, PEG10, PHACTR3, PHGDH, PLS3, POLQ, PSAT1, PTMAP5, QRSL1, RACGAP1, RAD51AP1, RAG1, RAG2, RAN, RANBP1, RFC5, ROBO1, RORB, RP1-152L7.5, RP1-34B20.21, RP11-673C5.1, RRM1, RRM2, SEM1,
SEPTIN6, SKA2, SKA3, SLAMF1, SLC38A1, SMC4, SNRPD1, SNRPF, SNRPG, SORBS1, SOX4, SPAG5, SPC25, SPTBN1, SPTBN2, SRP9, STK39, STMN1, STRBP, SYNE2, TCF3, TCL1A, TENM2, TFRC, TICRR,
TMEM131L, TMPO, TOP2A, TOP2B, TPX2, TRAC, TRAV27, TRIB2, TUBA1B, TUBB, TYMS, U2AF1, UBASH3B, UGT3A2, UHRF1, VCL, VDAC1, VPREB1, WDR76, WNT16, ZCCHC7, ZNF507, ZNF608, ZNF704, ZWINT

Set: Rnaseq Differentiated Undifferentiated Blaer1 GSE138913 1
Study: GSE138913
